Gene set: RPL35A
Species: Homo sapiens
Database: Harmonizome dataset CM4AI KOLF21J CRISPRi Gene Perturbation Atlas
Description: ribosomal protein L35a. Ribosomes, the organelles that catalyze protein synthesis, consist of a small 40S subunit and a large 60S subunit. Together these subunits are composed of 4 RNA species and approximately 80 structurally distinct proteins. This gene encodes a ribosomal protein that is a component of the 60S subunit. The protein belongs to the L35AE family of ribosomal proteins. It is located in the cytoplasm. The rat protein has been shown to bind to both initiator and elongator tRNAs, and thus, it is located at the P site, or P and A sites, of the ribosome. Although this gene was originally mapped to chromosome 18, it has been established that it is located at 3q29-qter. Transcript variants utilizing alternative transcription initiation sites and alternative polyA signals exist. As is typical for genes encoding ribosomal proteins, there are multiple processed pseudogenes of this gene dispersed through the genome. [provided by RefSeq, Jul 2008] (NCBI Entrez Gene Database, 6165)
Set type: gene perturbation
Association: gene-gene perturbation associations by differential expression of gene A following perturbation of gene B
Measurement: gene expression by RNA-seq

Increased expression (295):
C22orf15, TMED6, GPR78, PSCA, DPPA3, SYCE3, NUDT18, S100A2, PCDHA11, AMDHD1, B3GNT9, TGFB2, MAP1LC3C, VAX2, EGFL6, VMAC, STKLD1, SLC6A18, SLC22A14, AOC3, VSTM2L, S100Z, ACTR3C, CAPS, DMRT1,
TNFRSF6B, LOXHD1, CCDC177, VEGFD, ABHD1, CBLIF, CLEC2A, ZGLP1, ADGRD2, ITGAL, SCN2A, COL5A3, DRICH1, SLC25A47, UPP2, SPAG6, NMUR2, NME8, IL17RE, GPR151, SSTR1, MMD2, PCDHB4, SOX18, LYST,
C7orf25, ZNF804B, AFM, EMCN, PRSS22, LILRB3, RSPH1, LY6G6F, ADAT3, UBE2NL, S100A1, GALR3, HIPK4, HBB, PGBD4, SLC37A2, KCNE1, GMFG, TAL1, CYP27B1, JCHAIN, HCRTR2, PTGFR, NRROS, GCKR,
THSD1, GUCY2F, ZNF556, PRDM12, LOC124900192, SLC2A2, PROX2, ADRB1, FCMR, C11orf21, C15orf62, ARL14EPL, POU2F3, ZAR1L, LRRC73, HAL, C7orf57, TBC1D3B, OTOF, ALDOB, TNS1-AS1, AGA-DT, DUSP13B, C17orf114, H2BW2,
H2AC1, SPATA46, KASH5, CARMIL3, MATCAP2, H2BC1, GOLGA6L7, GJD3, NPFF, OR2L2, LBHD1, FPR1, SYCP1, NDRG1, ABCC3, SELPLG, PDE6A, IRAG2, SLC6A3, C1orf56, SACK1A, CD209, PTTG2, CAPN14, CAPN11,
KLRF1, LYLDT1, GHRHR, BHLHA9, OVOL3, TACSTD2, CXCL14, GOLGA6L4, AGT, CLDN9, PCDHB14, OAS3, TMEM176A, TPH1, SCN3B, SMKR1, ZNF703, EDN3, DNAH12, ADCY4, C18orf63, LCT, LRTM2, CST1, C6orf163,
KRTAP5-11, LAMB4, SLA2, CARD9, ACKR3, PRR15L, IER5L, PRSS50, ELANE, TMEM150B, GNG8, WFIKKN2, TMEM132E, BTNL9, DPRX, PKHD1L1, IL1A, TEKT3, P2RX2, RNF128, KLK15, SLC31A2, TEX12, CEL, ITGB7,
CRYBA4, LRRN2, ENTPD8, EMP1, KRT222, PTGIR, CYP1A2, MOS, ZNF547, SLC7A9, TBC1D10C, F2RL2, CDH18, CDH19, CRYBA1, AMER2, VPREB3, TTC36, SLCO1C1, TMPRSS13, RAD9B, HIGD1C, GRAPL, DUOXA1, GCNT3,
TGM2, ART4, SPDYE2B, CD101, KIF12, POPDC2, P2RX1, OR14A2, DNAH1, CA5A, ITGA8, PITX2, RNF223, DRC1, EBI3, GOLGA8M, NOS2, CXorf58, CBFA2T3, SLC8A3, TMEM184A, LMX1B, F13A1, SLC4A10, TTC21A,
CD300A, TSHZ1, ANKRD7, SESN1, SULT1C4, STRN3, SGK2, LDLRAD3, HPSE, VCP, ZNF572, CNR1, CFAP418, PODNL1, RABL2B, PIK3R3, SLC25A25, RAD51C, ANKRD6, HNRNPA1L2, TAF2, RBMXL1, TMEM177, PPP1R3C, SGCZ,
ALK, FAM20C, TPGS1, KIFBP, NDUFAF5, ANO5, SLC9A7, SF1, GMPR2, ZCCHC14, RRS1, RASA4B, PUS1, FANK1, DOCK8, DOCK2, R3HDM2, RMND1, POGK, LIMK2, RAB1B, PTRHD1, TOLLIP, MMP17, INPP5D,
ZNF536, ESF1, TLE3, TOMM40L, SHC2, FERMT3, PLAT, CFAP70, S1PR1, ZC3H11A, PCDHA4, KREMEN2, VEPH1, IPO7, NICOL1, GNG10, TMEM220, CLBA1, C2orf42, YARS1

Decreased expression (114):
- CDPF1 (cysteine rich DPF motif domain containing 1)
- SNX21 (sorting nexin family member 21)
- CLGN (calmegin)
- BTBD17 (BTB domain containing 17)
- UBE2QL1 (ubiquitin conjugating enzyme E2 QL1)
- RASL10A (RAS like family 10 member A)
- NLRP7 (NLR family pyrin domain containing 7)
- IL17C (interleukin 17C)
- TMEM213 (transmembrane protein 213)
- MUSTN1 (musculoskeletal, embryonic nuclear protein 1)
- PIRT (phosphoinositide interacting regulator of transient receptor potential channels)
- EFHB (EF-hand domain family member B)
- KLHL35 (kelch like family member 35)
- HYAL3 (hyaluronidase 3)
- MICALL2 (MICAL like 2)
- CDH9 (cadherin 9)
- CACNA1F (calcium voltage-gated channel subunit alpha1 F)
- KIRREL2 (kirre like nephrin family adhesion molecule 2)
- CA1 (carbonic anhydrase 1)
- CRYAB (crystallin alpha B)
- ZNF853 (zinc finger protein 853)
- NLRP10 (NLR family pyrin domain containing 10)
- UGT3A1 (UDP glycosyltransferase family 3 member A1)
- SEMA4F (ssemaphorin 4F)
- STAB2 (stabilin 2)
- H4C11 (H4 clustered histone 11)
- APBB3 (amyloid beta precursor protein binding family B member 3)
- SIGLEC15 (sialic acid binding Ig like lectin 15)
- OCA2 (OCA2 melanosomal transmembrane protein)
- TPPP2 (tubulin polymerization promoting protein family member 2)
- GOLGA6C (golgin A6 family member C)
- INHA (inhibin subunit alpha)
- ZNF112 (zinc finger protein 112)
- VSTM5 (V-set and transmembrane domain containing 5)
- CFAP65 (cilia and flagella associated protein 65)
- PCDHGB6 (protocadherin gamma subfamily B, 6)
- LOC124902436 (talanin)
- NBPF26 (NBPF member 26)
- TMEM115 (transmembrane protein 115)
- SFT2D1 (SFT2 domain containing 1)
- TPM1 (tropomyosin 1)
- H2AC16 (H2A clustered histone 16)
- PNPT1 (polyribonucleotide nucleotidyltransferase 1)
- PKHD1 (PKHD1 ciliary IPT domain containing fibrocystin/polyductin)
- CCR5AS (CCR5 antisense RNA)
- MAPK7 (mitogen-activated protein kinase 7)
- FN3K (fructosamine 3 kinase)
- TRMT61B (tRNA methyltransferase 61B)
- CLCC1 (chloride channel CLIC like 1)
- RPL35A (ribosomal protein L35a)
- KLHDC9 (kelch domain containing 9)
- JAM2 (junctional adhesion molecule 2)
- ALKBH6 (alkB homolog 6, nucleotide demethylase)
- NTMT2 (N-terminal Xaa-Pro-Lys N-methyltransferase 2)
- UNC5A (unc-5 netrin receptor A)
- BBS9 (Bardet-Biedl syndrome 9)
- AFP (alpha fetoprotein)
- CRYM (crystallin mu)
- TMEM154 (transmembrane protein 154)
- N4BP2 (NEDD4 binding protein 2)
- GAK (cyclin G associated kinase)
- RET (ret proto-oncogene)
- ACRV1 (acrosomal vesicle protein 1)
- CRTAC1 (cartilage acidic protein 1)
- SH2D5 (SH2 domain containing 5)
- LYPLA1 (lysophospholipase 1)
- FITM2 (fat storage inducing transmembrane protein 2)
- CLPTM1L (CLPTM1 like)
- CUBN (cubilin)
- CFAP221 (cilia and flagella associated protein 221)
- PLIN5 (perilipin 5)
- TFPI2 (tissue factor pathway inhibitor 2)
- TBC1D9B (TBC1 domain family member 9B)
- COMMD6 (COMM domain containing 6)
- RASGRP2 (RAS guanyl releasing protein 2)
- SDK2 (sidekick cell adhesion molecule 2)
- XKR9 (XK related 9)
- RBM28 (RNA binding motif protein 28)
- ANAPC13 (anaphase promoting complex subunit 13)
- ARB2A (ARB2 cotranscriptional regulator A)
- MAP2K7 (mitogen-activated protein kinase kinase 7)
- CPNE1 (copine 1)
- MED21 (mediator complex subunit 21)
- ZNF552 (zinc finger protein 552)
- KIN (Kin17 DNA and RNA binding protein)
- NUP62CL (nucleoporin 62 C-terminal like)
- PER3 (period circadian regulator 3)
- ARHGEF9 (Cdc42 guanine nucleotide exchange factor 9)
- NDUFA12 (NADH:ubiquinone oxidoreductase subunit A12)
- SSH3 (slingshot protein phosphatase 3)
- MYL6B (myosin light chain 6B)
- STXBP4 (syntaxin binding protein 4)
- KCNB1 (potassium voltage-gated channel subfamily B member 1)
- PCED1B (PC-esterase domain containing 1B)
- ZNF724 (zinc finger protein 724)
- VMA22 (vacuolar ATPase assembly factor VMA22)
- EOGT (EGF domain specific O-linked N-acetylglucosamine transferase)
- ATP6V1E1 (ATPase H+ transporting V1 subunit E1)
- USE1 (unconventional SNARE in the ER 1)
- NAA30 (N-alpha-acetyltransferase 30, NatC catalytic subunit)
- TAF5L (TATA-box binding protein associated factor 5 like)
- ST13 (ST13 Hsp70 interacting protein)
- HHIPL1 (HHIP like 1)
- ZNF837 (zinc finger protein 837)
- STOML2 (stomatin like 2)
- RBL1 (RB transcriptional corepressor like 1)
- H3C6 (H3 clustered histone 6)
- LXN (latexin)
- RNF113A (ring finger protein 113A)
- REXO5 (RNA exonuclease 5)
- GPRIN3 (GPRIN family member 3)
- UBE2Z (ubiquitin conjugating enzyme E2 Z)
- MRPL41 (mitochondrial ribosomal protein L41)
- DMAC1 (distal membrane arm assembly component 1)
